# LJP005 SKBR3 24H-linsitinib-10

Organism: Homo sapiens
Source: Enrichr library LINCS L1000 Chem Pert
Set type: genes differentially expressed after treatment with a drug or compound
Resource: https://clue.io/

Up-regulated or higher (44):
- ABCB6 (ATP binding cassette subfamily B member 6 (LAN blood group))
- ABHD4 (abhydrolase domain containing 4, N-acyl phospholipase B)
- ALDH3A1 (aldehyde dehydrogenase 3 family member A1)
- BEX3 (brain expressed X-linked 3)
- BEX4 (brain expressed X-linked 4)
- CRABP1 (cellular retinoic acid binding protein 1)
- DDAH1 (dimethylarginine dimethylaminohydrolase 1)
- DDIT4 (DNA damage inducible transcript 4)
- DDX21 (DExD-box helicase 21)
- DLK1 (delta like non-canonical Notch ligand 1)
- DNAJC12 (DnaJ heat shock protein family (Hsp40) member C12)
- ETV5 (ETS variant transcription factor 5)
- FABP5 (fatty acid binding protein 5)
- FBXO11 (F-box protein 11)
- GAL (galanin and GMAP prepropeptide)
- GULP1 (GULP PTB domain containing engulfment adaptor 1)
- HLA-C (major histocompatibility complex, class I, C)
- HMOX1 (heme oxygenase 1)
- HTATIP2 (HIV-1 Tat interactive protein 2)
- IRS2 (insulin receptor substrate 2)
- KDM3A (lysine demethylase 3A)
- LIMCH1 (LIM and calponin homology domains 1)
- LYN (LYN proto-oncogene, Src family tyrosine kinase)
- ME1 (malic enzyme 1)
- NPY1R (neuropeptide Y receptor Y1)
- NQO1 (NAD(P)H quinone dehydrogenase 1)
- NRIP3 (nuclear receptor interacting protein 3)
- OBSL1 (obscurin like cytoskeletal adaptor 1)
- PDZK1IP1 (PDZK1 interacting protein 1)
- PHGDH (phosphoglycerate dehydrogenase)
- PLIN2 (perilipin 2)
- PRDX6 (peroxiredoxin 6)
- RAC2 (Rac family small GTPase 2)
- SCARB1 (scavenger receptor class B member 1)
- SEL1L3 (SEL1L family member 3)
- SEPTIN6 (septin 6)
- SERPINB4 (serpin family B member 4)
- SLC7A11 (solute carrier family 7 member 11)
- SQSTM1 (sequestosome 1)
- TBC1D4 (TBC1 domain family member 4)
- TIPARP (TCDD inducible poly(ADP-ribose) polymerase)
- TSKU (tsukushi, small leucine rich proteoglycan)
- TXNRD1 (thioredoxin reductase 1)
- UCHL1 (ubiquitin C-terminal hydrolase L1)

Down-regulated or lower (46):
- ADH1B (alcohol dehydrogenase 1B (class I), beta polypeptide)
- AGR2 (anterior gradient 2, protein disulphide isomerase family member)
- AQP1 (aquaporin 1 (Colton blood group))
- ATP6V0E2 (ATPase H+ transporting V0 subunit e2)
- C6orf62 (chromosome 6 open reading frame 62)
- CAMK2N1 (calcium/calmodulin dependent protein kinase II inhibitor 1)
- CDC42 (cell division cycle 42)
- CEACAM1 (CEA cell adhesion molecule 1)
- CEACAM6 (CEA cell adhesion molecule 6)
- CETN2 (centrin 2)
- CHN1 (chimerin 1)
- CLU (clusterin)
- COL5A2 (collagen type V alpha 2 chain)
- COL6A3 (collagen type VI alpha 3 chain)
- COX11 (cytochrome c oxidase copper chaperone COX11)
- CRIP1 (cysteine rich protein 1)
- CRYBG1 (crystallin beta-gamma domain containing 1)
- CYP3A5 (cytochrome P450 family 3 subfamily A member 5)
- EFHD1 (EF-hand domain family member D1)
- EIF5A (eukaryotic translation initiation factor 5A)
- FAS (Fas cell surface death receptor)
- GPRC5A (G protein-coupled receptor class C group 5 member A)
- H1-2 (H1.2 linker histone, cluster member)
- HOXB7 (homeobox B7)
- ID1 (inhibitor of DNA binding 1)
- JADE2 (jade family PHD finger 2)
- KRT23 (keratin 23)
- LRRC17 (leucine rich repeat containing 17)
- LTBP1 (latent transforming growth factor beta binding protein 1)
- MT1G (metallothionein 1G)
- NAT1 (N-acetyltransferase 1)
- PIK3R1 (phosphoinositide-3-kinase regulatory subunit 1)
- RAD51C (RAD51 paralog C)
- S100A2 (S100 calcium binding protein A2)
- SCGB1D2 (secretoglobin family 1D member 2)
- SCGB2A2 (secretoglobin family 2A member 2)
- SELENOW (selenoprotein W)
- SERPINA1 (serpin family A member 1)
- SFN (stratifin)
- TF (transferrin)
- TNFRSF12A (TNF receptor superfamily member 12A)
- TPSAB1 (tryptase alpha/beta 1)
- TPSB2 (tryptase beta 2)
- TYMS (thymidylate synthetase)
- VTCN1 (V-set domain containing T cell activation inhibitor 1)
- ZMYND8 (zinc finger MYND-type containing 8)
